Organism: Mus musculus
Source: Enrichr library RNAseq Automatic GEO Signatures Mouse
Set type: genes differentially expressed between conditions of a GEO RNA-seq study

Up-regulated or higher (250):
Kcnc2, Eif4e3, Glipr2, Plscr1, Dcdc2a, Chrnb1, Mr1, Capg, Tes, Zfp36l1, Specc1, Nfkb1, Atp8b2, Gxylt2, Tgfb2, B4galt6, Anxa5, Niban1, Socs2, Psd3, Casp7, Nfkbiz, Hfe, Trpv5, Sh3bp4,
Epcam, Spns2, B4galt4, Maoa, Ccdc112, Tmsb4x, Oat, Adgrg2, Cpne2, Cfi, Vgll4, Elovl6, Slc25a24, Mvp, Tacstd2, Itgav, F2rl1, Net1, Dysf, Armcx4, Osmr, Axl, Tmsb10, Rab31, Setd7,
St3gal2, Samd4, Rnf19a, Serpina1a, Ngf, Septin8, Slc7a6, Tap1, Rcn1, Pdp1, Pros1, Ssh2, Cldn8, Cdh6, Usp11, Pgm5, Hip1, Prss23, Phldb1, Icam1, Tspan12, Emb, Edn1, Slc1a5, Armcx2,
Tnfaip3, Zc3hav1, Tax1bp3, Twsg1, Lurap1, Efemp1, Fcgr3, Nlrc5, Serpinb9, Aida, Myo1b, Sowahc, Cyrib, Lamc1, Cpne8, Dsp, Rhobtb3, Kng1, Stc1, Cav2, Cd24a, Map3k1, Cyp4a14, Flna, Hnrnpa1,
Fstl1, H2-Aa, Edn3, Ttc3, Ptbp3, Fosl2, Golm1, Laptm5, Tmem59l, Col4a1, Rdh11, Steap1, Acsf2, Cd74, Clec2d, Abcc1, Tbc1d9, Itpripl2, Ctss, Slc39a6, Tspan8, Birc2, Ctsc, Akap12, Mecom,
Nppc, Slc12a4, Myh9, 4930523C07Rik, Actn1, Atp8a1, Frk, Hcls1, Apoe, Klf6, Ampd3, Serpinh1, Pirb, Myof, Cox6b2, Pls3, Ifngr1, Myc, Filip1l, Ephx1, Bicc1, Akr1b8, Vav3, Mal, Serpinb6a,
Fxyd5, C1qa, Anxa6, Gsta5, Tpm4, P2ry14, Armcx3, Utrn, Ccdc88c, Msn, Plpp3, Efhd2, H2-Eb1, Arhgef17, Bhlhb9, Itgax, Rgs19, Ehf, L1cam, Ptpn14, Dcbld2, Sema3c, Anxa2, Scin, Kctd1,
Sox4, Elf4, Hes1, H2-DMa, Tcaf1, Pea15a, Ppl, Cav1, Fndc4, Arl15, Cxadr, Abcc4, Bex4, Cbr1, Syngap1, Tspan6, Iglon5, Vwa5a, Mmp14, Cd9, Mcoln3, Creb5, Litaf, C1ra, Dapp1,
H2-Ab1, Arsa, Sorbs2, Map4k4, Rtn4, Wfdc2, Prom1, Slc38a1, Tpm1, Lbp, Birc3, Asrgl1, Mgat4a, Fgr, Sytl2, Pld4, Nes, Stat3, Dsg2, Sparc, Kirrel1, Cdc50b, Trim16, Pik3r5, Hivep2,
Cmtm3, Rnd1, Col18a1, Gpm6b, Mal2, Pde3b, Bmp1, Clu, Alpk1, Tceal9, Tubb2b, Smarca1, Ifitm2, Emp1, Steap4, Gsta4, Gsdmd, Cerk, Maged2, Cyp4v3, Ugt2b34, Ankrd6, Smtnl2, Gc, Nbl1

Down-regulated or lower (250):
Kl, Clybl, Ecsit, Gm128, Apoh, Dnaja4, Suox, Chst7, Pnkd, Acsm3, Shmt2, Aifm1, Pctp, Tmem86a, Coq3, Mtrex, Dennd3, Hyi, Agps, Synpr, Aco2, Mettl26, Phlda2, Prdx5, Rabggta,
Smarca2, Nt5dc2, Ugt1a9, Tm2d2, Med28, Ephx2, Crat, Cisd3, Paqr7, Grpel1, Sdc2, Papss1, Slc11a2, Smpd2, Cd36, Tango2, Chd3, C2cd2l, Hacd2, Siah2, Tmem237, Eif2s3y, Slc16a13, Acat2, Slco1a1,
Uck1, Slc43a2, Serpinf2, Phyhd1, Slc7a13, Psap, Vill, Defb29, Gm14494, Gfm1, Bckdha, Gm12338, Rab5if, St3gal3, Pgpep1, Lztr1, Nme2, Adh5, Ethe1, Hapln1, Cckar, Acox3, Afap1l1, Cyp2f2, Apeh,
Pgm2, Gna14, Ndufa1, Ndufa10, Col19a1, Hdhd3, Slc22a30, Rnf181, Ugt1a6a, Grhpr, 2610528J11Rik, Coq9, Ces2b, Dpys, Ogdh, Psmd6, Arsb, Erich4, Pdk3, Hexb, Ugt8a, Mfsd11, Slc36a1, Pcbd1, Ehhadh,
Letm1, Dhrs4, Cryl1, Kdm5d, Ctnna2, Ccs, Dock4, Ndufb4, Mipep, Idh3g, Brap, Lipo3, H2-T22, Tulp3, Idi1-ps1, Man2b1, Mcrip2, Entpd4, Sucnr1, Ndufv3, Amacr, Spg7, Pmpcb, Ndufa9, Lamtor5,
Rpp40, Hsd11b1, AI464131, Timm9, Ugt2b37, Fars2, Def8, Aldh3a2, Ramp3, Tec, Fuca2, Pepd, Tmem192, Rufy3, Slc9d1, Gfm2, Entpd4b, Acad10, Wfdc15b, Cluh, Slc22a12, Pde6a, Cox7a2, STRA13, Csad,
Selenbp1, Rdh5, Mtif3, Gatb, Atp6v1e1, Misp3, Snrpn, Sigirr, Acads, Slc29a3, Gm15375, Ces2c, Coxfa4, Iscu, Chrna4, Mn1, Ifrd2, Asl, Pvalb, Neu1, Afg3l1, Hsd3b2, Ttr, Psmb7, Cpq,
Pzp2, Cyp2j13, Igf2r, Erc2, Lipo2, Odc1, Lrrc28, Ddx3y, Unc119b, Bco2, Idh3b, Gnpda1, Tbx10, Ndufv1, Slc22a28, Abcd4, Depdc7, Ndufc1, Ndel1, Fbxl2, Micos10, Ndufs2, Kyat1, Slco3a1, Mlec,
Chst11, Uty, Clpb, Sap30, Gnpat, Arpp19, Hmgcl, Galns, Cyb5a, Smpdl3a, Tc2n, Gpr137b, Mpped1, Fcamr, Tmem116, Nfs1, Ppt2, Edem1, Reep5, Atp11a, Coasy, Esr1, Glb1, Abca3, Sod1,
Pi4ka, Tufm, Fuca1, Acat1, Timd2, Lyrm4, Bid, Galnt14, Fahd2a, Dhrs1, Prkcz, Mlycd, Mapt, Gm7993, Sdhaf1, Vwa8, Myom3, Akr1a1, Ndufb3, Ascc1, Hsd17b11, Clip4, Cib1, Vps8, Fbxo7

Gene list: Sav1 Stat3 Coinciding Tubulointerstitial GSE98197 1
Study: GSE98197
